# CD38

Organism: Homo sapiens
Source: Harmonizome dataset LINCS L1000 CMAP CRISPR Knockout Consensus Signatures
Set type: gene perturbation
Association: gene-gene associations by differential expression of gene A following perturbation of gene B
Measurement: gene expression by L1000 assay

CD38 molecule. CD38 is a novel multifunctional ectoenzyme widely expressed in cells and tissues especially in leukocytes. CD38 also functions in cell adhesion,signal transduction and calcium signaling. [provided by RefSeq, Jul 2008] (NCBI Entrez Gene Database, 952)

Increased expression (249):
CHAC1, NVL, SFRP4, TPSAB1, INHBA, LSM5, MAP7, HMOX1, COMP, ESR1, ASS1, GUSBP3, FGFR1, CNPY3, EMP1, GAS6, ASPN, DSP, CD55, CD9, FIS1, GREM1, AEBP1, THBS2, CTSK,
TFPI2, DEGS1, CA12, H2BC12, PERP, GULP1, CXCL8, ATF3, ANKRD11, SLC2A6, MBL2, SPON1, MMP1, NXN, SERPINB2, ELN, UGT2B17, IER5, SMAD7, CST6, NOTCH2NLA, MYC, SPON2, GAB2, LAMP5,
DSC1, HDAC9, KLK5, SCGB2A1, NR4A2, ASNS, TIMP3, COL16A1, NPIPB3, LRRC15, ZNF394, ITGBL1, CNIH4, PFDN4, GEM, KRT1, DNAJB2, WDR7, TMEM126B, LIF, SKIC2, MICAL2, H2BC5, PTS, KLF6,
MPC2, RPS27L, HSPA1A, DSG1, LCN2, CREB1, GADD45A, MUC4, MYO1B, DCN, GATA6, PRELP, GOLT1B, CEL, MIR22HG, SST, DYNLL1, LORICRIN, DSTN, AP5Z1, KRT14, CLIC5, NEAT1, FABP5, CYB5A,
BPHL, PEG10, AMDHD2, EGR1, APOD, ACOT13, CLTB, S100A14, WASL, LPAR1, AHNAK2, SNAI2, LGALS8, AKAP8, VPS4B, NUDT9, MYRF, HOXC6, GLA, DUSP10, TFF3, ALDH3A2, CXCL10, ZNHIT1, RFTN1,
PHLDA2, PAEP, SLC7A11, CCND2, AKR1C2, PKP2, EIF1AY, SH3BGRL3, RHOD, SUGCT, KLF13, FBXO2, HSPA2, CHIC2, ZKSCAN1, ARHGEF2, HMGCS1, HOXD1, POLR2J, TAX1BP3, HOXC10, ODC1, CHPF2, SULF1, CCN3,
FN1, REXO2, MYO6, RRAGC, PTK2B, RNASE1, TRIO, THBS1, LTBP2, TXNL1, EHF, RIT1, PRSS3, MID1IP1, MOB4, GAL, CLEC2B, FGA, AK1, HSPA6, ELOC, POLR2J2, CMAHP, TAF9, BIK,
AAMDC, BRD4, ARG1, SDS, MXRA5, RABGGTB, COL10A1, MAP7D1, SLIT1, PELO, RAPGEF5, POLR2L, PLAAT3, CTSA, S100A11, CRIP1, WSB1, JAG1, SIKE1, BUD31, ATP8B1, ZNF160, FOXD1, TGFB3, FMOD,
CDK7, DUSP7, COX17, RGS16, MTX2, ATP5MG, STAM, CTNND1, SERINC5, FGL1, BYSL, UGT2B15, CTSV, NDUFB7, CAVIN3, CLEC3B, TBCC, LYRM4, ADAMTS1, RARRES2, SLPI, PTPN13, HOXB6, CDSN, PRG2,
FBLN1, HEBP2, ANKRD12, NCDN, SPRR2B, PYCARD, IL6R, POLDIP2, NDUFV1, NPC1, RAMP1, DUSP11, C11orf24, KIN, SLC75A1, ZNF423, CALML3, H1-2, LAMTOR3, PLCXD1, PLEKHM1, TOP6BL, SC5D, MUC13

Decreased expression (250):
CSGALNACT1, DLK1, RNF167, FABP7, LYZ, LTF, SFRP1, SERPINA1, TFPI, SLC5A6, PRKCA, MYBPC1, GPD1L, GABRP, PDE4B, RARRES1, S100P, MMP7, PDE8B, SPARC, TIMM22, CADPS2, SRC, WWTR1, HS2ST1,
IDH2, LGALS13, PROM1, KCNJ16, IGFBP5, SYNM, PADI2, GLIPR1, PAN2, PLOD2, GATM, SLC22A4, PRKD3, SRGN, KRT7, STOM, SLC2A5, FHL1, AK4, ALDH1A1, DRC9, PBX1, XPO7, CX3CL1, NID1,
RCAN1, TMT1A, DMD, LMO2, HEY1, DIRAS3, PEG3, PRMT1, FGFR3, DPYD, NTRK2, NLGN4X, KYNU, TNC, NFIB, CRABP1, CFI, SLC6A8, NTS, ALCAM, CYRIA, NEBL, CXCL12, CRYBG1, KCNN4,
ID4, C1orf115, PSCA, SNX10, SLC16A1, CAPN6, ANXA1, FZD6, NRN1, F3, CDH3, ADCY3, ANPEP, CDH2, SORBS1, ARG2, SELL, PIP5K1B, GRAMD1C, SLC15A2, CD302, MPP1, DKK1, TBX3, NES,
GUCY2C, GPM6A, BAMBI, TFDP1, MGP, TBC1D4, TLR4, MARCKSL1, CHI3L2, GAD1, EPAS1, TIMM17B, MARCKS, NR2F2, SUB1, AKAP7, NUCKS1, DEFA5, DCXR, CAV1, PHLDA1, RNASET2, SDC1, SH3GL2, EIF5A,
MYO1C, PDK4, PTCH1, IFI44, GBP1, DIO2, SHCBP1, GRB7, ACTA1, KIF20A, SCD, LY75, CYP1B1, APOBEC3B, GANAB, MYBL1, FBP1, ZBTB18, MAP3K5, CNR1, GPRC5B, LRP4, MDFIC, VWF, CAV2,
PPM1H, TFF1, SMARCA2, CXCL6, PCCA, GBP2, PSMD3, ZBTB38, FGF13, TOR1A, SORBS2, PGAP3, PLK1, WNT5A, SMC1A, TAF9B, BMP4, DHRS11, COQ8A, DAXX, ARHGAP6, ATP1A1, SCAMP1, SLC22A5, CANX,
ACSF2, EIF4B, GSAP, ID1, BHLHE41, LEPR, IL33, FMO1, H1-10, TPX2, FKBP5, BUB1, NHS, SMC2, CLDN10, ASAP1, PITX3, PSIP1, COPS7A, PRIM1, ACAA1, PCDH9, NUDT21, EEF1A2, GPM6B,
KIF15, PCSK1, PAK1, PNMA2, ERLIN2, TSPAN5, ALDH6A1, HERC5, APOBEC3G, EDNRB, HMMR, TBC1D1, SRPX, ROBO1, TMED2, TARBP1, CDC42EP4, DLGAP5, LOXL2, SELENOP, KRT13, NR2F1, UNC119B, PTPRZ1, AQP1,
CHST7, IFI16, IRF2, GNAQ, CSE1L, DHRS2, EFHD1, DYNC1I1, RHOBTB3, LOC730101, RAB5C, FAIM, ADD3, SLC25A11, SAXO6, CAVIN2, ALOX5, DEFA6, NCKAP1L, SLC2A10, MLEC, NCOA4, IMPDH2, GRIA2, CTNNA2

Link: https://ncbi.nlm.nih.gov/gene/952
